Facilitates Otud1 Distal Colonic GSE140059 1
Mus musculus, Enrichr library RNAseq Automatic GEO Signatures Mouse

Study: GSE140059
Set type: genes differentially expressed between conditions of a GEO RNA-seq study

Up-regulated or higher (250):
Lamb1, Gm7337, Pcolce2, Mid1ip1, Abhd8, Bltp3b, Cdc42bpg, Entpd4, Gfod1, Grp, Mmrn2, Plxnd1, H4c8, Serpine2, Zfp703, Ccdc85b, Bmp5, Chsy3, Sox5, Mief2, Zfp872, Cracr2b, Rab11fip5, Krt4, Dcxr,
Mapk15, Gm6158, Per2, Akap5, Tnc, Plcd3, Ltbp4, Hoxa9, Pdgfra, GM11027, Cyp21a1, Mtmr11, H4c9, Xk, Muc21, Nbl1, Adamtsl5, Gm21451, Pex5, Dcn, Cyp2c55, Reep6, Mal, Lancl3, Syt13,
Trpa1, Gzmc, Rbp1, Snai2, Rnasek, Utp14b, Axl, Cspp1, Filip1l, Akr7a5, Nherf2, Basp1, Tmem119, Gm16867, Col4a1, H2bc4, Mmp15, Megf8, Castor2, Plvap, Hyal1, Csgalnact1, Pdlim2, Iffo2, Hic1,
Foxs1, Hbegf, Olfml2b, Atp5mj, Rhox4b, Tamalin, Tsc22d1, AA986860, Podxl, Slc5a3, Kcnu1, Ihh, Col4a2, Serpinh1, Vwa1, Bace2, Ckb, Syt16, Gm2244, Me3, Pitx1, Mmp19, Eomes, Calcb, Scd2,
Pla2g4b, Pgap1, Cd93, Mroh3, Gp1bb, Pex6, Nrg4, Pcdh1, Thbd, Nat8f2, Hes1, Prxl2a, Cxcl14, Gsta3, Ushbp1, Fam167b, Gpr137, Enc1, Pdgfrb, Lrat, Camk2b, Plod1, Grem1, Fam171a1, Eva1b,
Col6a3, Tie1, Igfbp4, Pgpep1, Igfbp5, Efnb2, Smim22, Dok2, Col5a1, Adgre5, F5, Gm28040, Itga1, Lingo4, Dse, Arhgap28, Bmp4, Ndufs6, Gm14226, Spsb4, Rpgrip1, Nid1, Cyp26b1, LHFP, Mycbpap,
Miga1, Krt15, Ca1, Slc25a1, Spns3, Cd59a, GM17374, Gja1, Clmb, Col5a3, Tppp, Bcl6b, Chd3, Adgrl4, Piezo2, Nrg1, Crip2, Prcd, H4c18, Myadm, Igfbp7, Foxf1, Tns4, Pon2, Zmat3,
Hexim1, Mpp1, Sall1, Romo1, Bcorl1, Gadl1, Phlda3, Mmp2, Acsl3, Mfap3l, Ap1s2, Adamts12, Tspan6, Rbp2, Cacng7, Spns2, Clu, Tnfrsf26, Grip2, Col6a2, Pheta1, Vat1, Myo7a, Cdkn2a, Ehd2,
Ptms, Tbx4, Notch3, Lrrn2, Trim2, Kbtbd11, Wnt5a, Srpx2, Plekhg1, Paqr8, Armcx4, Ptprn, Col27a1, Col6a1, Ppic, Dsg4, Slc7a11, Bbc3, Rec8, Myom3, Ptprb, Entpd4b, GM10038, Ppp2r3a, Foxf2,
Slitrk6, Otud1, Clcn5, Loxl2, Emid1, Acvr1, Pcdh12, Uqcc2, Eng, Ing4, Col18a1, Zfp36l1, H3c2, Snrk, Nes, Me1, Col5a2, Plk2, Pdgfa, Rgs17, Cd34, Glrx5, Igfbp2, Tbx2, Egfl7

Down-regulated or lower (250):
A630001G21Rik, Acadl, Adar, Adnp, AI607873, Akr1c13, Angptl4, Ankfy1, Ankrd22, Apol10b, Apol9a, Apol9b, Aqr, Arel1, Arhgef18, Arsi, Atp12a, Avpr1a, AW011738, Bank1, Bfsp2, Bst2, Btla, Cd19, Cd22,
Cd37, Cd79a, Cd79b, Cdc25b, Cebpd, Ces2f, Ces2g, Cfb, Chst3, Cmpk2, Cmtr1, Cpa2, Crppa, Csprs, Cxcl13, Cxcr5, Ddx24, Ddx60, Cr2, Dhx58, Dtx3l, Dtx4, Dynlt1b, Eif2ak2, Elac1,
Enpp2, Erap1, Exoc6, Fbxw17, Fcmr, Fcrl5, Fcrla, Fcrl1, Flot2, Gab2, Gapt, Gbp3, Gbp6, Gbp7, Gca, Gldc, Gm11545, Gm12185, Gm12250, Gm12895, Gm12896, GM15662, Gm16147, Gm19680, Gm28042, Gm43802,
Gm6548, Gpr18, Gsdma, Gvin-ps2, H2-DMb2, H2-Eb2, H2-M3, H2-Oa, H2-Ob, H2-T22, H4c17, Helz2, Herc6, Herpud1, Hoga1, Hsdl2, Hsh2d, Hvcn1, Ifi204, Ifi209, Ifi211, Ifi35, Ifi44, Ifi47, Ifit1,
Ifit2, Ifit3, Ifit3b, Ighd, Ighm, Ighv1-69, Ighv1-74, Igkv13-84, Igkv3-5, Igkv4-70, Igtp, Iigp1, Iigp1c, Il18bp, Iqgap3, Irf7, Irf9, Irgm1, Irgm2, Irs1, Irx5, Isg15, Itln1, Jade2, Lap3,
Lgals9, Lrg1, Lrrn3, Ly6e, Lypd1, Map3k19, Map3k6, Marchf1, Mef2c, Mitd1, Mlkl, Mrnip, Ms4a1, Ms4a4c, Ms4a6d, Mx1, Mx2, Nmi, Ncald, Neurog3, Nsf, Oas1a, Oas1b, Oas1g, Oas2,
Oas3, Oasl1, Oasl2, Ogfr, Parp10, Parp11, Parp12, Parp14, Parp9, Parpbp, Pax5, Pde9a, Pecr, Phf11d, Pim3, Pira2, Piwil4, Plcg2, Pml, Pnpt1, Pou2f1, Prelp, Prok2, Psmb8, Psmb9,
Psors1c2, Ramp3, Rbm43, Rigi, Rnf114, Rnf213, RP23-402O17.1, Rsad2, Rtp4, Rubcnl, S100a8, S100a9, S1pr3, Cd36, Scnn1g, Sell, Serpina1b, Serpina3m, Serpina3n, Shisa5, Siglecg, Slc25a31, Slc39a8, Slc9a8, Slfn2,
Slfn4, Slfn5, Slfn8, Slfn9, Smad4, Smim33, Sp100, Sp110, Sp140, Spata6, Spib, Srp54a, Stat1, Stat2, Sult6b1, Susd3, Tacr2, Taf9b, Tap1, Tap2, Tarm1, Tdrd12, Tekt3, Tgtp1, Themis2,
Tln2, Tnfrsf8, Tnfsf10, Tor1aip1, Tor3a, Trafd1, Trem1, Trex1, Trim21, Trim30a, Trim30d, Trim34a, Uba7, Ube2l6, Ugt1a6b, Uso1, Usp18, Wdfy4, Wfdc17, Xaf1, Zbp1, Zc3hav1, Zfp781a, Znfx1
